GSE229973 4 V 0 CISPLATIN HUMAN
Homo sapiens, Enrichr library RummaGEO DrugPerturbations 2025

Study: GSE229973
Set type: genes differentially expressed after treatment with a drug or compound
Resource: https://rummageo.com/

Up-regulated or higher (732):
AAR2, AATF, ABCF2, ABCF2-H2BK1, ACTR5, ADAMTS1, AEN, AFAP1L1, AGMAT, AIF1L, AIRIM, AK8, ALAS1, ALG1, ALS2, AMIGO2, ANAPC5, ANKRD54, AOX1, AP3M2, APEX2, APTX, ARHGDIB, ARHGEF19, ARIH2,
ARL14, ARMC6, ARNT2, ARRB2, ARRDC2, ARRDC4, ASB6, ASF1B, ATAD2, ATAD3A, ATF3, ATG16L1, ATP10D, ATP6V0A2, AUNIP, AUP1, BAG5, BAIAP2L2, BAX, BCS1L, BDNF, BLM, BLOC1S3, BMP2, BRI3BP,
BRIP1, BRMS1L, BYSL, C11orf24, C11orf98, C19orf25, C1orf122, C3orf52, C9orf78, CALR, CASP8AP2, CCAR2, CCDC112, CCDC137, CCDC138, CCDC86, CCDC9, CCN2, CCN3, CCND3, CCNE2, CDC25A, CDC34, CDC37, CDC42EP3,
CDC45, CDC5L, CDC6, CDCA5, CDH5, CDIPT, CDK5R1, CDR2, CENPO, CENPT, CEP152, CEP78, CEP85, CERS2, CFAP157, CGAS, CHAF1A, CHAMP1, CHD1, CHEK1, CHMP1A, CHORDC1, CHSY1, CIAPIN1, CIP2A,
CKB, CLCN2, CLSPN, CLTB, CLU, CNNM3, CNPY2, CNST, COA3, COA7, COMMD5, COPRS, COQ8A, COTL1, CREM, CRY1, CSNK2A3, CSNK2B, CSRP1, CTDP1, CTNNAL1, CTPS1, CTSV, CTXN1, CXXC1,
CYB5D1, CYP26B1, CYP27B1, CYP2J2, DAPK3, DAXX, DBN1, DCBLD1, DCLRE1B, DDIAS, DDN, DDX19A, DDX23, DDX24, DDX27, DDX39B, DDX46, DDX49, DDX55, DDX56, DEDD2, DFFA, DHDDS, DLL4, DLX1,
DNAJA1, DNAJA3, DNAJC5, DNAJC6, DNPEP, DNTTIP2, DOHH, DPF2, DPH2, DSCC1, DTL, DUS3L, DUSP12, DUSP2, DUSP3, DUSP4, DUSP6, DYNLL2, DYRK3, E2F1, E2F2, E2F4, E2F7, E2F8, EAF1,
EBNA1BP2, EDRF1, EFNB2, EFTUD2, EIF1AD, EIF2B4, EIF3B, EIF3C, EIF4EBP2, ELOA, ELOF1, EMD, EN2, ENC1, ENTPD1, ENTR1, EPOP, ERCC3, ERVK3-1, ESCO2, ESF1, ESS2, ETS1, ETV4, ETV5,
EVA1A, EXO1, EXO5, EXOSC2, EZH2, EZR, F12, F2RL1, F3, FAF2, FAHD2A, FAM111A, FAM111B, FAM161B, FAM241A, FAM50A, FAM53C, FANCB, FANCI, FARSA, FBH1, FBXL6, FBXO5, FEN1, FKBP4,
FOSL1, FOXD1, FOXF2, FOXJ2, FSCN1, FSD1, FTSJ3, FXR2, GABRQ, GADD45A, GADD45GIP1, GAN, GEMIN5, GINS3, GINS4, GLIPR1, GLS2, GMNN, GNAI2, GNL2, GPAT4, GPATCH3, GPATCH4, GPR3, GPRC5B,
GPRIN1, GPS2, GPT2, GRB2, GRWD1, GSK3A, GTF3C5, GZF1, H2AC19, H2AX, HASPIN, HAUS7, HDIP1, HELLS, HM13, HNRNPAB, HNRNPM, HOXC11, HOXC5, HPDL, HSD11B2, HSD3B7, HSF1, HSPA2, HSPH1,
IDS, IFIT3, IGFBPL1, IL13RA2, IL27RA, IL7R, IMPDH1, ING1, INHBA, INIP, INTS7, IP6K1, IPO4, IPO9, IRAK1, IRF2BP1, IRX2, ISG20L2, ISYNA1, ITPKA, IYD, JOSD1, JPH1, JUN, KCNJ12,
KDM1A, KDM2B, KDM6A, KEAP1, KHDC4, KIF3C, KIFC3, KLF16, KLF4, KLF6, KLHL15, KLHL18, KMT5A, KRT6A, KRT80, KRT81, KRTAP3-1, KRTCAP2, LARGE2, LAS1L, LETM1, LHX2, LMF2, LOXL3, LPAR2,
LRRC59, LRRC8E, LRWD1, LSG1, LY6K, LYPD3, LZTS3, MAFF, MAFG, MAFK, MAP3K21, MAPK1IP1L, MAPK8IP1, MARCKSL1, MARS2, MASTL, MBD1, MCAM, MCM10, MCM3, MCM4, MCM5, MCM7, MEPCE, METTL1,
METTL13, METTL3, MEX3B, MFSD12, MICB, MITF, MIURF, MKRN2, MOCS3, MORC4, MRM2, MRTO4, MSH6, MSX1, MTARC1, MTURN, MUC13, MUL1, MUTYH, MYB, MYBL2, MYC, MYO19, NAGK, NASP,
NCAPD3, NCAPH2, NCF2, NCLN, NELFA, NEMP1, NETO2, NEXN, NFATC2IP, NFKB2, NFKBIB, NFKBID, NIP7, NIPAL1, NKX2-5, NOC2L, NOL6, NOL8, NOLC1, NOP14, NOP2, NOP56, NPPC, NPTX1, NR4A1,
NR4A2, NRIP3, NSUN2, NT5DC2, NUDC, NUDT19, NUP62, NUP85, OASL, OGFOD1, ORC6, OSBP2, OVOL1, OXNAD1, OXSR1, P2RX5, P2RY1, PAF1, PALB2, PAPSS2, PARP2, PCSK1N, PDLIM7, PDXP, PEA15,
PES1, PGAM5, PHETA2, PHKG2, PHLDA2, PHLDB2, PIGW, PIM2, PITPNA, PKMYT1, PLD6, PLPPR2, PNMA1, POLD3, POLR2D, POLR3A, POLR3C, POLR3D, PPAN-P2RY11, PPFIA3, PPIE, PPIF, PPP1R15B, PPP1R8, PPP3CA,
PPP5C, PPT2, PPY, PQBP1, PREB, PRMT5, PRPF19, PRPF3, PRPF4, PRR13, PRXL2B, PSMC3, PSMC4, PSMD2, PSMD3, PSMD4, PSME3, PTGER4, PTGES2, PTRH2, PUF60, PUS7, PWP2, PYCR2, PYGB,
PYGL, QTRT1, QTRT2, RABGEF1, RABIF, RAET1L, RANGAP1, RBBP5, RBM12, RBM15, RBM17, RBM22, RBM28, RBM38, RDH10, RDH13, RECQL4, RELB, RELT, REXO4, RFC2, RFC5, RFLNB, RFWD3, RGCC,
RGMB, RGS16, RHOB, RIC8A, RIC8B, RIMKLB, RIOX1, RIPK1, RMC1, RNASE7, RNASEH2A, RND3, RNF25, RNPS1, RPAP3, RPL7L1, RPP21, RPP25, RPRD1B, RRM2, RRP1B, RRP7A, RRP9, RRS1, RUNDC1,
RUSC1, S1PR3, SAFB, SAMD9, SAV1, SBDS, SCLY, SCML2, SDF4, SEC14L3, SENP1, SENP3, SERTAD1, SERTAD2, SETD7, SF3A3, SF3B3, SF3B4, SH2D2A, SHFL, SIX4, SLC10A3, SLC19A1, SLC1A3, SLC20A1,
SLC25A15, SLC25A19, SLC25A21, SLC25A25, SLC25A4, SLC25A44, SLC27A4, SLC29A1, SLC35A2, SLC35A4, SLC35E4, SLC39A14, SLC39A3, SLC39A6, SLC41A1, SLC4A2, SLC52A2, SLC5A6, SLC6A2, SMC3, SMU1, SNAI1, SNIP1, SOWAHC, SPHK1,
SPMAP2, SPOUT1, SPRING1, SPTY2D1, SRMS, SRRT, STAMBPL1, STIL, STX11, STX5, SUGP1, SUPT16H, SURF2, SURF6, TBC1D10B, TBC1D24, TBL3, TBP, TEDC2, TERF2, TEX261, TFAP4, TGFBR2, THAP4, THAP7,
THBS1, TIMELESS, TIMM10B, TIMM44, TLE1, TMED8, TMEM158, TMEM185B, TMEM39B, TMEM79, TNFAIP1, TNFAIP8L2-SCNM1, TNFRSF10A, TNFRSF10B, TNFRSF12A, TNK1, TNPO2, TOB2, TOE1, TOMM40, TOP1, TOP3A, TOPBP1, TOR1B, TRABD,
TRIM11, TRIM25, TRIM26, TRIM28, TRIM3, TRIP13, TRMT2A, TRMT6, TRMT61A, TRMU, TSEN54, TSPYL2, TSPYL4, TSR1, TSTD2, TTI1, TTL, TTLL12, TUBA4A, TUBB2A, TUBB2B, TUBB3, TUBG1, TUBGCP4, TUSC2,
TWNK, TXLNA, TXLNG, TXNIP, TXNL4B, TYRO3, UBE2G2, UBE2J2, UBE2T, UBIAD1, UBQLN4, UBXN11, UFD1, UHRF1, UMPS, UNC13D, UNG, UPP1, UQCC5, URB2, USB1, USP11, USP37, UTP15, UTP25,
UTP4, UXT, VDR, VRK1, WBP11, WDHD1, WDR74, WDR77, WDR82, WNT10B, WRAP53, XPO5, XRCC2, XRCC3, YJU2, YKT6, YTHDF1, ZBTB21, ZBTB48, ZBTB9, ZDHHC23, ZFP36L2, ZKSCAN2, ZMYND19, ZNF136,
ZNF180, ZNF200, ZNF263, ZNF268, ZNF28, ZNF286A, ZNF296, ZNF3, ZNF317, ZNF35, ZNF354A, ZNF367, ZNF394, ZNF398, ZNF473, ZNF510, ZNF526, ZNF544, ZNF551, ZNF574, ZNF600, ZNF622, ZNF669, ZNF672, ZNF697,
ZNF7, ZNF761, ZNF845, ZNRD2, ZPR1, ZWINT, ZYG11A

Down-regulated or lower (856):
A4GALT, AASS, ABCA12, ABCC2, ABCC4, ABR, ABRAXAS1, ABTB3, ACACA, ACAD10, ACAD11, ACAP2, ACO1, ACSL1, ACSS2, ADAM10, ADAM17, ADAM19, ADAM9, ADAP1, ADARB2, ADD3, ADGRF1, ADGRG6, ADGRL2,
ADH1C, ADTRP, AGAP1, AGPAT3, AGPAT4, AHCYL2, AIG1, AK1, AKAP7, AKT3, AKTIP, ALCAM, ALDH1L1, ALDH2, ALDH3A1, ALDH3A2, ALDH3B1, ALDH6A1, ALDH7A1, ALG9, ALPK1, AMOT, ANK3, ANKRD31, ANO10,
ANO6, ANTXR1, ANXA8L1, AP2B1, APBB2, APLP2, APP, APPL2, ARFGEF1, ARHGAP19, ARHGAP26, ARHGAP30, ARHGEF12, ARHGEF16, ARHGEF3, ARHGEF9, ARID1B, ARID5B, ARL6IP5, ARMH4, ARPIN-AP3S2, ASAP3, ASPH, ASS1, ATE1,
ATF6, ATF7IP, ATG2B, ATG7, ATOH8, ATP11C, ATP2B4, ATP7B, ATP8B1, ATP9A, ATRN, ATXN1, ATXN10, B4GALNT3, B4GALT5, B9D1, BABAM2, BACE2, BBS2, BBX, BCKDHB, BDKRB2, BHLHE40, BMPR2, BNC2,
BRD10, BTBD8, BTN3A1, BTN3A2, BTN3A3, C1GALT1C1, C1R, C1RL, C1S, C2CD2, C4A, CA5B, CACHD1, CACNA2D1, CAMK2D, CAPN1, CAPN2, CARMIL1, CASD1, CASK, CASTOR1, CBY2, CCDC191, CCDC33, CCDC80,
CCDC91, CCNYL1, CD109, CD36, CD44, CD46, CD82, CD99L2, CDC42BPA, CDH18, CDK19, CDS2, CELSR1, CENPC, CEP128, CEP290, CEP63, CERS4, CERT1, CFAP73, CFI, CHLSN, CHMP6, CHURC1-FNTB, CIAO3,
CILK1, CIRBP, CLASP1, CLCA2, CLCN6, CLEC16A, CLEC1B, CLIP4, CLMN, CNNM2, CNOT2, CNTN1, CNTN5, CNTNAP3, CNTRL, COBL, COBLL1, COG5, COG6, COL18A1, COL28A1, COL4A3, COL4A4, COL4A5, COL4A6,
COL5A2, COPB1, COPG2, COQ5, COQ8B, CP, CPEB3, CPLANE1, CPPED1, CPVL, CREB3L2, CREBRF, CRYBG1, CTBP1, CTBS, CTDSP2, CTNNA1, CTNND1, CTSB, CTSD, CUL7, CUX1, CYP1B1, CYP2F1, CYP4F11,
CYP4F12, CYP4F3, DAG1, DAPK1, DCAKD, DDHD2, DDIT4, DENND1A, DENND1B, DENND4A, DENND4C, DEPTOR, DGKA, DHCR24, DHRS12, DHRS3, DIS3L2, DLG1, DMXL1, DNAH5, DNAJC18, DOCK1, DOCK7, DOCK9, DOP1A,
DPEP1, DPPA2, DPYD, DSG3, DTD1, DYM, DZIP3, EDEM2, EDIL3, EEA1, EEFSEC, EFEMP1, EHHADH, EIF4G3, ELAPOR2, ELF3, ELOVL6, EML4, EML6, EMP1, ENG, ENOSF1, ENOX2, ENPP2, ENTPD5,
EPB41, EPB41L1, EPB41L2, EPB41L4A, EPHB2, ERAP1, ERAP2, ERMP1, ESR1, ESRP1, ESYT2, ETAA1, ETFDH, EVA1C, EVI5, EXOC4, EXOC6B, EXT1, EYA2, EZH1, FAF1, FAM120B, FAM131B, FAM13B, FAM20B,
FANK1, FAR2, FARS2, FBLN1, FBLN2, FBXL17, FBXL20, FBXO32, FBXO8, FBXW4, FCHSD2, FECH, FER, FGFBP1, FHIP1A, FHIP2A, FIG4, FITM2, FKBP9, FLYWCH1, FMNL3, FNDC3B, FOCAD, FOXN3, FRA10AC1,
FRAS1, FRK, FRMD4B, FRY, FTH1, FTO, FUT8, FYB1, FZR1, GABRE, GALNT10, GALNT15, GALNT18, GALNT2, GAS2L3, GAS6, GATA3, GBE1, GBP4, GCLC, GCSAM, GEMIN8, GLB1, GLDC, GLG1,
GMDS, GNAO1, GNS, GOLGA4, GOLIM4, GOLPH3L, GPC1, GPCPD1, GPNMB, GPR15LG, GPSM2, GRAMD1C, GRAMD4, GRHL1, GRIA2, GRIK5, GRK5, GRM1, GSAP, GSN, GSTZ1, GULP1, H2AC19, H2AC6, H6PD,
HACE1, HADHA, HDAC4, HEXA, HGSNAT, HIBADH, HIPK2, HIPK3, HLCS, HMGCLL1, HMGCS1, HOMER2, HOXB3, HPS3, HSD17B4, HSP90B1, HTRA1, IARS1, ID1, IFT140, IFT80, IGF2BP3, IGFBP3, IGSF3, IKBKB,
IKZF2, IL17RD, IL20RA, IL6R, IMMP2L, IMPACT, INPP4B, INTS2, IPO8, IQGAP1, IRF2, ITFG1, ITGA6, ITGAV, ITGB6, ITPKC, ITPR2, JAZF1, JPH2, KATNIP, KDM4C, KDM5B, KIAA1217, KIF13A, KIF13B,
KIF16B, KIFAP3, KLHL12, KLHL29, KLHL5, KLK10, KREMEN1, KRT13, KRT15, KRT4, KRT5, KRT74, KSR1, KTN1, LAMA4, LAMB1, LAMC1, LAMC2, LANCL1, LEMD1, LEPROT, LGALS12, LGALS8, LGR6, LIMCH1,
LMBR1L, LMBRD2, LNX1, LONP2, LOXL2, LOXL4, LPCAT1, LPP, LRAT, LRATD1, LRBA, LRRC23, LRRN2, LTBP1, LY6D, LYN, LYST, MACROD1, MAD1L1, MAGI3, MAML2, MAN2A1, MAOA, MAP2K5, MAP3K4,
MAP3K5, MAPKAP1, MAPT, MAST4, MATN2, MBD5, MBNL2, MBOAT2, MBTPS2, MCC, MCCC1, MCTP1, MCTP2, MEAK7, MED12, MED23, MEGF6, METAP2, MFSD6, MGAT5, MGST2, MICU1, MIPEP, MIPOL1, MKNK2,
MLYCD, MON2, MPP3, MPP7, MSH3, MSI2, MSLN, MTFR1L, MTHFD1L, MTHFR, MTMR11, MTUS1, MUC20, MVP, MYCBP2, MYO1D, MYO6, MYO9A, MYOF, MYOM1, MYOM2, NABP1, NAGLU, NANOS3, NBAS,
NCKAP1, NCKAP5, NCOA2, NCOA3, NDRG1, NEBL, NEK1, NEK11, NEK9, NEMP2, NF1, NFIB, NGFR, NHLRC2, NIPAL2, NME7, NNT, NOXA1, NRP2, NTN1, NTN4, NUBPL, NUDT12, NUDT18, NUP210,
NYNRIN, OMA1, OPHN1, ORAI3, P2RY2, P3H2, P4HA1, PABPC1, PADI2, PADI3, PAFAH2, PARD3, PARVA, PATJ, PBX1, PCCA, PCDHB16, PCDHGB7, PCK2, PDK3, PDS5A, PDS5B, PDSS2, PEDS1, PEPD,
PEX12, PEX14, PHF21A, PHF3, PHKB, PIGF, PIGK, PIGN, PITPNM2, PJA2, PKIG, PKP4, PLA2G4E, PLA2G6, PLCG2, PLEKHA2, PLEKHA5, PLEKHA7, PLEKHG1, PLEKHM3, PLXDC2, PM20D1, PMEPA1, POLI, POLK,
POT1, POU2AF3, POU2F2, PPARA, PPM1B, PPM1H, PPP1R12B, PPP2R2B, PPP2R2C, PPP3CA, PPP4R4, PRDM5, PRELID2, PRKCA, PRKCE, PRKCSH, PRKCZ, PROC, PRODH, PROM2, PRORP, PROS1, PRR11, PRSS12, PSCA,
PSD3, PSRC1, PTBP2, PTEN, PTGFRN, PTK2, PTK7, PTPN4, PTPN9, PTPRJ, PTPRK, PTPRM, PTPRQ, QTMAN, R3HDM2, RAB26, RAB30, RAB3GAP1, RAB3IP, RAB40C, RABGAP1, RABGAP1L, RALGAPA2, RALGPS2, RAPGEFL1,
RB1CC1, RBL2, RBM43, RBM47, RBMS3, RCSD1, REPS2, RFPL4B, RGS12, RHBDD1, RHOT1, RIC1, RIPK4, RNF112, RNF141, ROBO1, RPL3, RPS6KA2, RPS6KA3, RPTOR, RSRC1, RTN4RL1, RUSF1, RXRA, S1PR5,
SAMD12, SAMD9L, SASH1, SBF2, SCD, SCMH1, SCNN1A, SCPEP1, SDC1, SDCCAG8, SEC24D, SEL1L3, SEMA3F, SEMA4A, SEMA4B, SEPSECS, SERGEF, SERPINB13, SERPINF1, SESN3, SESTD1, SFTPD, SH3KBP1, SH3RF2, SH3RF3,
SH3TC1, SIPA1L1, SKAP2, SLC11A2, SLC15A2, SLC16A7, SLC2A1, SLC2A12, SLC39A11, SLC40A1, SLC41A3, SLC44A5, SLC47A2, SLC52A1, SLC7A11, SLC7A5, SLC7A8, SLC8A1, SLC9A7, SLCO3A1, SLFN5, SMTNL2, SNCAIP, SND1, SNX25,
SORBS2, SORCS2, SORL1, SORT1, SOS2, SPATA17, SPG11, SPIDR, SPINK5, SPNS2, SPTLC2, SRBD1, SRPRA, SSBP2, SSBP3, ST6GAL1, ST6GALNAC2, STAU2, STIM1, STK24, STK39, STOML1, SUCLG2, SULF2, SUMF1,
SUMF2, SUSD6, SVEP1, SVIL, SYNGAP1, SYT17, SYT8, SYTL1, TAB3, TAC4, TACSTD2, TAF9B, TANC1, TAOK3, TAPBPL, TARBP1, TBC1D15, TBC1D19, TBC1D22A, TBC1D5, TBC1D8, TBL1X, TCF12, TCF7L2, TCP11L1,
TEF, TENM3, TGFBI, TGFBR3, TGM2, THADA, THBD, THNSL2, THRB, TINCR, TKT, TLN2, TMC4, TMCC1, TMEM117, TMEM131, TMEM135, TMEM178A, TMPRSS4, TMT1A, TMTC1, TMTC4, TNFRSF1A, TNIK, TNKS,
TNS1, TNS3, TOM1L2, TOP2A, TOP6BL, TP63, TPK1, TRAPPC11, TRAPPC6A, TRAPPC9, TRIM2, TRIM7, TRIM9, TRIOBP, TRIQK, TRMT1L, TRPC4AP, TSPAN9, TTBK2, TTC23, TTC7B, TTLL10, TUSC3, TXLNB, TXNDC16,
TYW1, UBA7, UBE2H, UBL4A, UBR3, UFL1, UFSP2, UGGT2, UGT1A6, UNC13B, UNC5B, USP30, USP32, USP49, UST, UTRN, UVRAG, VAV3, VPS13C, VPS13D, VPS26C, VPS35L, VPS36, VPS8, VPS9D1,
VWA8, WASHC5, WBP1L, WDFY3, WDR11, WDR72, WNT10A, WNT4, WNT5A, WNT7B, WWOX, WWP1, XRCC4, XRN1, XRRA1, XXYLT1, YAP1, YPEL2, ZC3H6, ZFYVE9, ZKSCAN2, ZMYM2, ZMYM3, ZMYM6, ZMYND11,
ZNF395, ZNF438, ZNF618, ZNF704, ZNF76, ZRANB3
